ARMC10
Homo sapiens, CM4AI KOLF21J CRISPRi Gene Perturbation Atlas, Harmonizome

Up-regulated genes (219):
ACAA2, ACSBG1, ACSM5, ACTL10, ADAM2, ADAM20, ADAT3, ADRA1B, AKR7L, ALKBH6, ANXA10, APOH, APOL1, APOL4, AQP7, ATP13A5, B3GAT3, B4GALT5, BAALC, BBX, BHLHA9, BMX, BOLA2B, BPIFC, BTBD16,
BZW1, C10orf53, C8G, CABS1, CAMK2A, CAMK2B, CAPN3, CASP4, CAVIN2, CCDC172, CCDC190, CCNI2, CD5, CELF3, CES3, CETP, CFP, CIB3, CLCF1, CLEC18A, CLIC3, CNKSR2, COL22A1, COPZ2, CRB3,
CREBBP, CRISPLD2, CSF1, CSNK1G1, DLGAP4, DNAAF6, DNMT3L, DOCK7, DQX1, DRC7, DYTN, EPO, ESR1, FAM209A, FAM90A11, FAM90A26, FBXO40, FGF21, FGF8, FRK, GABRR2, GALNT15, GDF6, GIMAP4, GJC2,
GOLGA6B, GOLGA8M, GOLGA8T, GPR26, GPR35, GPR4, GPR6, GPT, GPX6, GREP1, GSC, GYPB, HDAC9, HGFAC, HMGXB3, HOPX, HOXC9, HRG, IFITM10, IGF1R, IL33, IMP3, INHBC, ITGAD, ITGB2,
JAG1, KCNA6, KCNE4, KCNK15, KL, KYNU, LAMB3, LCT, LEP, LILRB3, LIN7C, LPAR5, LRRC74A, MAB21L3, MAP3K9, MIA, MISP, MLC1, MMP13, MRM1, MS4A1, MSH6, MSMB, MYBPHL, MYO7B,
NACA2, NIBAN3, NPBWR1, NPIPA8, ODAD3, OR14A2, OR52E5, OR7C1, PABPC5, PARP3, PARVG, PCDHA2, PCDHGB4, PECAM1, PGBDF, PGM5, PHF20L1, PLAAT2, PLCH2, PLOD1, PNLIPRP1, POLR2G, POU2AF2, PPA2, PPP1R27,
PRF1, PRRT2, PRSS55, PSMA8, PTGIR, PTPN20, RAVER2, RGS13, RHOXF2B, RNF183, RNF43, RYR1, SAPCD1, SAR1A, SASH3, SCARF2, SERPINB2, SKOR1, SLC15A4, SLC2A1, SLC6A20, SLCO1C1, SLFN14, SLX1B, SMIM23,
SMR3B, SOX1, SPAG8, SPATA4, SPDYE6, SPNS3, SRGAP2, ST6GAL1, ST6GALNAC1, ST6GALNAC2, TAF1B, TBPL2, TBX20, TDRKH, TEX46, THG1L, TIGIT, TIMD4, TMEM223, TMEM259, TMEM275, TMEM38B, TMIE, TMOD4, TNFSF15,
TNNI2, TPH1, TREML1, TRIM31, TRIM50, TRPM8, TSPO2, TTC9B, UBE2G2, UCN, UCP3, VWA2, VWA3A, WDR37, WFDC13, XKR3, ZNF648, ZNF705D, ZNF850
